Organism: Homo sapiens
Source: Harmonizome dataset Tahoe Therapeutics Tahoe 100M Perturbation Atlas
Set type: drug perturbation
Association: gene-drug perturbation associations by differential expression of gene following drug perturbation
Measurement: gene expression by RNA-seq

Increased expression (100):
IGFBP3 FN1 COL6A3 FTH1 PLOD2 BHLHE40 AHNAK ASPH HSPA5 COL1A1 ITGA5 CXCL8 PLEC DCBLD2 SOD2 NAV2 ANXA2 SP100 FAT1 ZBTB38 ENO1 IMMP2L RIGI PDLIM5 KIAA1217
PAPPA PDE3A ANO6 PARP14 SEMA5A FBXL13 PRELID2 FBN1 NAV1 SLC6A6 PRKN NRP1 ELL2 BACE2 RNF213 NAV3 HDAC9 GBE1 LAMC1 MAP4K4 GFPT2 TBC1D5 LHFPL2 SERPINE1 DYNC1H1
ARHGEF10 RHOA CTSB ITPR3 PJA2 HSPA8 OSMR HMGA2 RHOC FER WWTR1 VEGFA EPHB1 SIPA1L1 GLIPR1 KLF7 ERO1A IQCJ-SCHIP1 ADAM12 VEGFC INTS6 NREP EMP1 DDX60 AKT3
NIBAN2 ARRDC3 NALF1 SLC1A1 ATXN1 DLGAP4 BCKDHB COL3A1 CNOT12 SEC61A1 SETBP1 PLSCR1 ANXA1 AP2M1 RGS17 CD2AP FHIT SCD MAGI2 RNF168 PLCB1 COL22A1 JAG1 COL7A1 SDC2

Decreased expression (100):
- NDRG1 (N-myc downstream regulated 1)
- MT2A (metallothionein 2A)
- CADM1 (cell adhesion molecule 1)
- SPARC (secreted protein acidic and cysteine rich)
- GAPDH (glyceraldehyde-3-phosphate dehydrogenase)
- VIM (vimentin)
- B2M (beta-2-microglobulin)
- PTMA (prothymosin alpha)
- TRIO (trio Rho guanine nucleotide exchange factor)
- FNDC3B (fibronectin type III domain containing 3B)
- RAB2A (RAB2A, member RAS oncogene family)
- TMSB10 (thymosin beta 10)
- TGFBI (transforming growth factor beta induced)
- SPAG9 (sperm associated antigen 9)
- GOLGA4 (golgin A4)
- STC1 (stanniocalcin 1)
- CSNK1A1 (casein kinase 1 alpha 1)
- KMT2E (lysine methyltransferase 2E (inactive))
- TM4SF1 (transmembrane 4 L six family member 1)
- BNIP3L (BCL2 interacting protein 3 like)
- IGFBP7 (insulin like growth factor binding protein 7)
- ALCAM (activated leukocyte cell adhesion molecule)
- CD44 (CD44 molecule (IN blood group))
- TSC22D2 (TSC22 domain family member 2)
- SLC39A14 (solute carrier family 39 member 14)
- COL6A1 (collagen type VI alpha 1 chain)
- NAMPT (nicotinamide phosphoribosyltransferase)
- QKI (QKI, KH domain containing RNA binding)
- LIMS1 (LIM zinc finger domain containing 1)
- ZFAND3 (zinc finger AN1-type containing 3)
- NR3C1 (nuclear receptor subfamily 3 group C member 1)
- TRAM1 (translocation associated membrane protein 1)
- TMEM165 (transmembrane protein 165)
- RPS2 (ribosomal protein S2)
- SEC24A (SEC24 homolog A, COPII component)
- JARID2 (jumonji and AT-rich interaction domain containing 2)
- RABGEF1 (RAB guanine nucleotide exchange factor 1)
- HSPA9 (heat shock protein family A (Hsp70) member 9)
- ZSWIM6 (zinc finger SWIM-type containing 6)
- CDH13 (cadherin 13)
- PSD3 (pleckstrin and Sec7 domain containing 3)
- CALR (calreticulin)
- ANKHD1 (ankyrin repeat and KH domain containing 1)
- RPS19 (ribosomal protein S19)
- MTDH (metadherin)
- FTL (ferritin light chain)
- TAX1BP1 (Tax1 binding protein 1)
- HSP90B1 (heat shock protein 90 beta family member 1)
- MAP1B (microtubule associated protein 1B)
- MT1X (metallothionein 1X)
- NPM1 (nucleophosmin 1)
- SRSF11 (serine and arginine rich splicing factor 11)
- RBM39 (RNA binding motif protein 39)
- ARID4B (AT-rich interaction domain 4B)
- SETD5 (SET domain containing 5)
- ZNF292 (zinc finger protein 292)
- IARS1 (isoleucyl-tRNA synthetase 1)
- CLINT1 (clathrin interactor 1)
- RPS8 (ribosomal protein S8)
- RPLP2 (ribosomal protein lateral stalk subunit P2)
- UQCRB (ubiquinol-cytochrome c reductase binding protein)
- VPS13B (vacuolar protein sorting 13 homolog B)
- GOLGB1 (golgin B1)
- KIF13A (kinesin family member 13A)
- ITCH (itchy E3 ubiquitin protein ligase)
- P4HB (prolyl 4-hydroxylase subunit beta)
- AFF4 (ALF transcription elongation factor 4)
- EIF1 (eukaryotic translation initiation factor 1)
- EGFR (epidermal growth factor receptor)
- TMF1 (TATA element modulatory factor 1)
- PACSIN2 (protein kinase C and casein kinase substrate in neurons 2)
- GLG1 (golgi glycoprotein 1)
- FBXO32 (F-box protein 32)
- GLS2 (glutaminase 2)
- TBC1D23 (TBC1 domain family member 23)
- PABPC1 (poly(A) binding protein cytoplasmic 1)
- RPS12 (ribosomal protein S12)
- TTC3 (tetratricopeptide repeat domain 3)
- RPS6 (ribosomal protein S6)
- SON (SON DNA and RNA binding protein)
- RPL5 (ribosomal protein L5)
- DOCK5 (dedicator of cytokinesis 5)
- ICAM1 (intercellular adhesion molecule 1)
- CAMTA1 (calmodulin binding transcription activator 1)
- SEPTIN7 (septin 7)
- RAB6A (RAB6A, member RAS oncogene family)
- P4HA1 (prolyl 4-hydroxylase subunit alpha 1)
- PDE8A (phosphodiesterase 8A)
- MARCKS (myristoylated alanine rich protein kinase C substrate)
- RTN4 (reticulon 4)
- KMT2C (lysine methyltransferase 2C)
- WSB1 (WD repeat and SOCS box containing 1)
- GARS1 (glycyl-tRNA synthetase 1)
- COL1A2 (collagen type I alpha 2 chain)
- RAB1A (RAB1A, member RAS oncogene family)
- SBF2 (SET binding factor 2)
- BRD4 (bromodomain containing 4)
- HSPG2 (heparan sulfate proteoglycan 2)
- RPL18 (ribosomal protein L18)
- ACTN1 (actinin alpha 1)

Set: Balsalazide (sodium hydrate)_HS-578T
Balsalazide (sodium hydrate) perturbation in HS-578T cell line (Tahoe Therapeutics)
